GPR84
Homo sapiens, Harmonizome dataset LINCS L1000 CMAP CRISPR Knockout Consensus Signatures

G protein-coupled receptor 84 (NCBI Entrez Gene Database, 53831)

Link: https://ncbi.nlm.nih.gov/gene/53831
Set type: gene perturbation
Association: gene-gene associations by differential expression of gene A following perturbation of gene B
Measurement: gene expression by L1000 assay

Increased expression (250):
NFKBIE IFITM1 NUSAP1 SIRT3 PRR7 CCL5 TNNT1 SLC5A6 VEGFA F12 XIC CYP1B1 PF4 PCNA RGS10 LST1 CXCL12 APOBEC3G IFITM2 CST7 LGALS1 CD8A FASN KIF2C RRM2
EEF1A2 SLC6A8 LGALS2 LSM5 NKG7 LDOC1 HMGB2 MMP9 HBD NVL CLEC5A RPS17 HMGB3 G0S2 TMEM158 PLEK PPP1R1A FGR RCBTB2 PPP3CB ITGAE TPM2 MAOA TYROBP CHI3L1
RPL36 CRELD2 MCM6 KLRK1 TUBB2B PPP2R3A IL2RG FCER1A TTC38 TARP GLO1 SUPV3L1 CLC ALAS2 SLC4A1 LY6E CTSW ACAT2 MEF2C MS4A1 PKM ADCY2 MARCKSL1 NRGN KIF20A
HOMER2 KLHDC3 AHSP HLA-DQA1 DEGS1 MB CTBP2 COL3A1 XCL1 PCLAF MELK MARCKS PRG2 NTS APMAP SELENOW WT1 PNMA2 FCER1G RAPSN LSM2 SNAP25 PCSK1N IL7R ITGAM
PADI2 BTBD2 TRMT5 PRKACB PDLIM3 PTN ECI1 GMFB DLGAP5 CD48 AGRN GPC1 NIBAN1 GAS1 PSRC1 CCL4 CEP15 MORF4L1 CD1C SLC25A14 PARK7 PYGM DENND1B OLFM1 DSE
RGS4 EFNB3 CCNF PCOLCE C1orf54 AIF1 LAMP5 SLC35E2B SLC4A3 KLRD1 THAP11 FCN1 CRABP2 AKR7A3 CD86 INSIG1 RPL26L1 ACAN DDN DHCR24 CREBL2 MAZ HCK TNNI2 PLGRKT
AMPD1 SUB1 GABBR1 GNB2 MYBL1 TIMM9 GSDME RAB6B BIRC5 MSMO1 PPBP RPRM ITGA4 PIMREG MAMLD1 MNAT1 CLNS1A VTCN1 PDLIM7 CPB1 CASP1 ATP5MJ LSP1 RNASE6 NHP2
OSBPL8 P4HB RARRES1 IDH2 FADS1 MYL3 HCFC1R1 CCDC28B BARD1 STUB1 CENPU MRPS18A PRUNE2 TNKS CAMK2N1 DYRK4 ADISSP NES P3H4 CLDN3 SMARCD3 GNAL TERT SERPINF1 XPNPEP1
NUDT3 NOTCH3 GNG7 CBX5 ELOVL6 SLC39A1 ABCA2 LGALS3 MYH2 STEAP3 ABHD4 NQO2 FCGR2B TMEM106C PHB2 XPO7 PPIB PRKCQ BBOX1 CRLF1 GPR65 MAP2K5 CX3CR1 APOBEC3B ARL3
GUCY1A1 SRP9 AMMECR1 NUTF2 RAB32 GNLY MYL11 PEX6 BLNK KCNQ2 ADCY1 CLEC4A PDIA6 ARHGEF9 FHOD1 LMNB2 LYN CRLF2 CHPF RNF11 SERPINH1 PHACTR1 BCL7C CBS WBP2

Decreased expression (249):
ADI1, RPS4Y1, ALDH1A1, MAGEA3, EGR1, ITGA6, TM4SF1, HSPA1A, AKR1B10, TCIM, MGLL, EMP1, F2RL1, GBP2, TGFBR2, CEACAM6, CXCL8, GNAS, MAGEA12, DOCK9, CD55, S100A2, CAST, GPC3, MIR22HG,
KLF6, IRS2, SOX4, RHOBTB3, KLF9, SLC25A46, TACSTD2, ABCG1, INHBB, USP6NL, UCP2, KLK10, HSPH1, SERPINB5, JUNB, SPRR2B, COL15A1, IFI27, MAL, KLK11, KLF4, TOX3, AKR1C3, ABLIM1, KRT6A,
EIF1AY, RGCC, CH25H, SLC20A1, DSG3, TNFSF10, VWF, ETS2, RBMS1, FHL2, SLIT2, CXCL1, CEACAM5, KDM5D, SELE, CPM, MET, EPCAM, APLP2, IL1R1, GADD45B, ERAP2, PDZD2, SUSD6, IGF1R,
REXO2, GADD45A, HSD17B2, MAST4, MYO5C, COL4A2, TFF3, AGR2, H2BC5, SCEL, CEACAM1, LAMB3, DIO2, ZNF185, CLDN1, SIK1, GALNT12, PMAIP1, GPX2, ANGPT2, GPRC5A, LAMC2, PSCA, HOXB2, H2BC12,
EPHA2, GNAI1, ELK3, TSPAN8, BAZ1A, CPD, HECA, ELF1, SCGB2A1, ANXA3, CRK, S100P, ABHD3, PNN, GSTP1, NEAT1, PHACTR2, PDCD6IP, TAF1D, BHMT2, IL1R2, FYN, DPP3, SORBS2, RPS6KA3,
NCOA6, FGFR3, CADM1, MPZL2, HMOX1, KRT7, ARCN1, ITPRID2, PSMD11, PAWR, HNRNPDL, IL6ST, FXYD3, FOXO1, DIXDC1, SFN, CAV2, RNF103, YAP1, KRT14, TRIM29, ID3, ALDH1A3, HOXB6, ASAP1,
ATF3, DYNLL1, EFNA1, CTSV, AHNAK2, NRCAM, ECM1, PTPRN2, TICAM1, KRT8, MMP10, CTSA, TMEM100, DEFB1, LARP1, FUCA1, CLPX, ZNF589, COPA, SMARCA1, MRPS30, SERPINB3, FZD10, DDHD2, ETNK1,
ANO1, TUFT1, SERPINA5, SNAPC3, MOAP1, JMJD1C, ALDH3A1, LMO2, RFK, SLC39A4, ANKRD12, PLAU, RAB5A, FAM222B, MAP4K4, FKBP2, SOX17, COL14A1, ASRGL1, KAT6B, EPAS1, MCL1, SLC19A2, KMT2A, SORD,
BIK, FOXF1, KANK1, LRPAP1, BAG3, DKK1, DDX21, AKAP12, KRT18, PRKCH, CDKN1A, SOWAHC, PHYH, CDH5, MAGEA1, MBD2, FIP1L1, C1orf116, FABP5, NID1, KLF5, SELENOP, ADGRF5, ARHGAP12, SEL1L3,
TSC22D2, SLC12A2, KIAA0040, ECHDC1, CD93, MFAP5, MICALL1, MALL, FOSL1, BTG2, AUP1, ORMDL2, FAM117A, IL6, SLCO1B3, OXA1L, PTCH1, AKR1C2, MYO1B, PTK6, LAMA2, SERPINB1, SPRR1B, GULP1
